Organism: Rattus norvegicus
Source: Enrichr library DrugMatrix
Set type: genes differentially expressed in rat or human cells and tissues after a compound
Resource: https://ntp.niehs.nih.gov/drugmatrix/

Up-regulated or higher (328):
Aadac, Aasdhppt, Acly, Acox2, Acsm2, Adhfe1, Adrm1, Auh, Akap4, Akr1a1, Akr1d1, Akr7a3, Aldh6a1, Amfr, Anapc5, Ang, Ankrd13c, Anpep, Aox1, Apoa1, Apoa2, Apoc1, Apoo, Araf, Arfgap1,
Arg1, Asns, Atp5f1a, Atp5f1c, Atp5mc1, Atp5mc2, Atp5mc3, Atp5pb, Avpr1a, Bag1, Bcap31, Bkgd, Btf3, Bud31, Bzw1, C1qbp, C5l1, C9, Ca3, Ca5a, Cavin3, Cbs, Ccl22, Ccs, Cd3d,
Ces1c, Ces1e, Chmp5, Chpt1, Churc1, Cideb, Cisd1, Clcn1, Clpx, Clta, Clu, Cmbl, Cmpk1, Commd6, Cops6, Cops9, Copz1, Cox14, Cox5a, Cpne3, Cpq, Cpt2, Creg1, Cstb, Cth,
Ctsd, Cul3, Cyb5a, Cyp1a1, Cyp1a2, Cyp2a2, Cyp2c6, Cyp3a18, Cyp3a23-3a1, Cyp51, Decr1, Depp1, Dhdds, Dhrs3, Dhtkd1, Dnajb9, Dnajc12, Dpys, Dram2, Echs1, Eef1b2, Eef1g, Eef2, Ei24, Eif2s2,
Eif3a, Emc3, Ephx1, Fads1, Farsb, Fcf1, Fcna, Fmo5, Folh1, Furin, G6pc1, Gadd45gip1, Gamt, Gars1, Gbe1, Gch1, Gck, Gclm, Gjb1, Gk, Glyatl2, Gpx3, Gsr, Gsta2, Gstm1, Gsta3,
Gstp1, Gtf2h5, Guk1, Gys2, Hacl1, Hadh, Hao2, Hcfc1r1, Herpud1, Hibadh, Higd2a, Hprt1, Hsbp1, Hsd3b7, Hspe1, Ibsp, Icam1, Immt, Insig2, Kcnt1, Kdelr1, Kmt2b, Krcc1, Lamtor4, Ldha,
Ldhal1, Lgals8, LOC685548, Lyplal1, Mag, Magt1, Manf, Mbl1, Mgst1, Micos10, Mif, Mpc1, Mpp1, Mrfap1, Mrpl27, Mrpl30, Mrpl41, Mrpl53, Mrps14, Mrps16, Mrps18b, Mrps28, Msrb1, Mst1, Mtch2,
Mterf4, Ncln, Ndufa3, Ndufb7, Ndufb8, Ndufs2, Ninj1, Nit2, Nlgn2, Nme1, Npm1, Nptxr, Nqo1, Nsdhl, Nupr1, Olr59, Orm1, Oxa1l, P4hb, Pabir1, Pacc1, Palmd, Park7, Pbld1, Pccb,
Pck1, Pdcd6, Pdk2, Perp, Pfdn1, Pfdn5, Pgam1, Pgrmc1, Phpt1, Pigr, Pklr, Plau, Plbd2, Plg, Plpp3, Pold4, Ppa1, Ppm1a, Ppp2r1b, Ppp4r3a, Prdx1, Psat1, Psma2, Psma6, Psmb4,
Psmb7, Psmd3, Psmd4, Psmd6, Psme1, Rab5if, Rack1, Rad23b, Ran, Rarres2, Rbis, Rcbtb2, Rcl1, Rdh16, Reep6, Retsat, Rex1bd, Rexo2, RGD1309362, RGD1564906, Rida, Rnf130, Rnls, Rpl12, Rpl18,
Rpl23, Rpl29, Rpl32, Rpl39, Rpl6, Rps10, Rps17, Rps19, Rps20, Rps3a, Rps8, Rpsa, Rtl8a, Sc5d, Sccpdh, Sdf2l1, Sdhb, Sec11c, Selenbp1, Selenof, Selenop, Sephs2, Sert1, Shfl, Slc10a1,
Slc22a1, Slc22a18, Slc2a2, Slc37a4, Slc38a4, Slc3a2, Smad5, Smim14, Smpd1, Snx3, Sod1, Son, Ssna1, St3gal6, Stap2, Stmp1, Stradb, Stt3b, Sub1, Taldo1, Tars1, Tfg, Tfrc, Tgoln2, Timm13,
Timm17b, Tm4sf4, Tmem205, Tmem223, Tmt1a, Tpt1, Trappc1, Trappc13, Trim28, Tsku, Txn1, Ugdh, Ugp2, Upb1, Uqcrh, Usp5, Vdac2, Vkorc1, Vmp1, Vps29, Wdr83os, Xylb, Yars1, Ywhah, Zc3h15-ps3,
Zfand6, Zfp354a

Down-regulated or lower (272):
A2m, Abca8a, Abcb11, Abcc2, Abcc6, Acaa1b, Acadl, Acadm, Acads, Acadvl, Ace, Acox1, Acsl1, Acsl4, Acta2, Adh1c, Agxt2, Akr1c14, Alb, Alcam, Aldh3a2, Ammecr1l, Apcs, Apoa5, Apoe,
Arf5, Asic3, Aspg, Tat, Azgp1, Baat, Banf1, Bckdhb, Bola1, Bpnt1, C13h1orf115, C1qa, C1qb, C2, C3, C4bpa, Ccdc47, Ccl6, Cd74, Cd8b, Cdh1, Cdh17, Cdipt, Cdo1, Cfi,
Cisd3, Clk4, Cmc1, Comt, Coq9, Cox7b, Cp, Cpb2, Cpn1, Creld2, Crot, Csrp1, Cxcl12, Cycs, Cyp2c11, Cyp2c22, Cyp2e1, Cyp2f4, Cyp4f6, Ddc, Dgat2, Dio1, Dlc1, Dnase1l3, Uox,
Dnpep, Dohh, Dpyd, Dusp2, Ebp, Ebpl, Ece1, Ehhadh, Eif4a1, Eif4g2, Eif5, Emc10, Enpep, Enpp3, Ephx2, F10, F5, Fabp1, Fabp7, Fah, Fasn, Fbxw5, Fgb, Fth1, Gc,
Ghdc, Gjd2, Glod5, Gls2, Glul, Gnb1, Gnmt, Gpha2, Grhpr, Gstt3, Gucy1b2, Hacd2, Hadhb, Hal, Hebp1, Hmga2, Hmgcr, Hnrnpk, Hnrnpm, Hp, Hrg, Hsd17b2, Hsd17b6, HSD3B, Hspa5,
Hspa8, Hspb3, Id3, Igfbp3, Inmt, Insyn1, Ip6k1, Isca2, Itih3, Jtb, Katnbl1, Kcna2, Khk, Pnp, Lage3, Lamp2, Lamtor1, Lipc, LOC120101643, LOC120102456, Lrp1, Ltap1, Luc7l2, Maob, Map2k5,
Marchf6, Mat1a, Mdh2, Mgat4b, Mgmt, Mrpl15, Mrpl28, Mrps12, Mrps5, Msmo1, Mtarc1, Mtarc2, Mvd, Mxd4, Myd88, Ndufa5, Ndufv2, Nedd8, Nfe2l2, Nfib, Npc2, Nr1h3, Nrbp2, Nrep, Osgin1,
Pah, Papss2, Pdia3, Pecr, Pemt, Pgap6, Pgk1, Phb2, Phlda3, Plaat3, Pld2, Plrg1, Pmvk, Pon1, Prdx4, Prkd3, Prodh2, Prph, Psmc2, Pts, Pttg1ip, Puf60, Pxmp2, Rab17, Rab29,
Rab38, Rai14, Rbm25l1, Rbm39, Rbm8a, Rbp1, RGD1565157, Rnase4, Rpp14, Rps11, Rps6, Rrp7a, RT1-Da, RT1-DMb, Sar1b, Scarb1, Scp2, Sdc2, Sds, Sec63, Serf2, Serpina10, Serpina3c, Serpina3m, Serpina3n,
Serping1, Sigmar1, Slc16a1, Slc22a7, Slc25a30, Slco2b1, Slpi, Snrnp25, Snw1, Socs2, Sparc, Srd5a1, Srsf5, Stac3, Sult1a1, SULT1C1, Sult1e1, Sult2a1, Swi5, Tbca, Tcp1, Tln2, Tm9sf2, Tmed2, Tmed7,
Tmed9, Tmem14c, Tmem176a, Tmem256, Tmem97, Tnf, Tprg1l, Tst, Ttc13, Tubb4b, Ubqln1, Urah, Urod, Use1, Uso1, Vegfa, Vps51, Vtn, Wfdc2, Xirp1, Yrdc, Zfp36l1

Set: Omeprazole-415 mg/kg in Corn Oil-Rat-Liver-1d
